Gene list: Ivabradine (hydrochloride)_SW 1088
Species: Homo sapiens
Database: Harmonizome dataset Tahoe Therapeutics Tahoe 100M Perturbation Atlas
Description: Ivabradine (hydrochloride) perturbation in SW 1088 cell line (Tahoe Therapeutics)
Set type: drug perturbation
Association: gene-drug perturbation associations by differential expression of gene following drug perturbation
Measurement: gene expression by RNA-seq

Increased expression (100):
COL6A3, B2M, NDRG1, COL1A2, PTMA, ENO1, ZNF292, TRA2A, COL1A1, IGF2, KCNMA1, CSDE1, ZC3HAV1, HOOK2, UBA6, PTK2, SDC4, COPA, ZC3H11A, MYH9, GFPT1, ANXA2, PGK1, JARID2, SHB,
P4HA1, CADM1, USP9Y, BNIP3L, DSCAM, SKIC3, GARS1, SPARC, GOLGA4, KDM2A, CTNNB1, PRKCA, ADAM17, NAMPT, EXT1, TENT2, UACA, MARCKS, FAM13A, GPRC5A, SEC24D, LDHA, HSP90AB1, ELL2, ANXA5,
UBC, PAG1, RBM39, ZNF644, AHNAK, SLC2A1, PFKP, TENT5A, EIF4A1, SERPINA1, KIF5B, YBX1, RANBP2, IL6, RERE, WDR41, ZCCHC7, ITGA5, DSTN, YME1L1, IGF2BP3, LOXL2, SLC2A3, TXNRD1, UBR5,
RPS3, EPS8, ZNF395, AUTS2, MICAL3, PERP, CABIN1, MT2A, DYRK1A, EEF2, HERC3, SUCO, H3-3B, TNPO1, MBNL1, BRIP1, MAP4K4, KAZN, KMT2C, MARK3, MYL6, WNK1, PRPF40A, TMEM87A, GPBP1

Decreased expression (100):
IGFBP3, GAPDH, FN1, TGFBI, HSP90B1, F3, TFPI, PTPN12, ASPH, SMYD3, CALD1, LOX, HLA-B, C1D, CCDC88A, SLC25A37, CXCL8, PDE10A, POLR2A, ERBIN, ARPC2, CD99, PKM, TNS3, RPS6KC1,
OSMR, FTL, PDE4D, KANSL1, MAP1B, MT1X, MYOF, DPYSL2, NUFIP2, VCL, HDAC9, WSB1, USP34, LPP, RAB22A, EPAS1, CBFA2T2, PRKCSH, CDKAL1, CLIC4, IFIT2, CADM2, KCTD9, ATF6, ITGAV,
BAZ1B, GNB1, NEDD4L, PHKB, GLIS3, DCBLD2, CDK6, LOC112694756, USP15, DYNC1LI2, BPTF, SCFD2, NFKBIZ, RLF, RIN2, MMAB, FNDC3B, S100A10, BACE2, ETS1, SEMA3A, JAZF1, DYM, GCC2, SMURF2,
WWTR1, VEGFA, PID1, S100A6, NUP98, NRG1, TTC3, UBE2V1, PRRC2C, MTDH, TBC1D5, RPL34, ITFG1, PDIA5, MGRN1, SEPTIN9, ATP6V0C, TOP2A, PDIA3, ZEB1, FBXO34, STAM2, ARF1, ROBO1, SMURF1
